Experiment: THRA MUT HUMAN GSE29159 CREEDSID GENE 1694 DOWN
Species: Homo sapiens
Database: ChEA3 benchmark signatures
Content: genes that go down after a single transcription factor is knocked out, knocked down or overexpressed (GEO study)

Genes (293):
ABCD3, ABHD12, ABRACL, ACAT2, ACSL1, ACTA1, ACTN4, ADH4, ADH6, ADRA2C, AHCY, ALDH1A1, APMAP, APOA1, APOC3, ARHGAP18, ARL6IP1, ARPC1A, ARPC2, ARPC3, ARSI, ATP5MG, ATP5MK, AXIN2, B2M,
BAMBI, BANF1, BOLA3, C3, CALM3, CBX5, CD63, CDH2, CDK2AP1, CES1, CFB, CFL1, CHN1, CIAO2B, CKS1B, CLDN1, CLDN6, COA1, COL2A1, COX16, COX6C, COX7A2, COX8A, CPB2, CSRP1,
CTNNA1, CTNNB1, CTNND1, CXADR, CYB5A, DBI, DKK1, DSC2, DYNLT1, EBP, EBPL, ECH1, ECHDC1, ECHS1, EFTUD2, ELOVL5, ELP1, EMC3, ENPP2, EPCAM, ERH, ETFA, ETFB, ETNK2, EZR,
FABP1, FBXO44, FGA, FGB, FGL1, FLOT2, FMO5, FOXD4L4, FSCN1, FUBP1, G6PD, GALNT2, GASK1B, GET1, GGH, GLDC, GLUD2, GLUL, GPI, GPX2, GSN, H1-0, H1-4, H2AC21, H2AZ1,
H2AZ2, H2BC12L, HADH, HMGN2, HNRNPA1L2, HNRNPA1P10, HNRNPA1P33, HP, HPX, HSP90AA1, HSPB1, IDH1, INS-IGF2, ITIH2, KRT19, KRT8, KRTAP5-7, LAMC1, LAMP2, LGR5, LITAF, LMAN2, LSM4, MACROH2A2, MALAT1,
MAOB, MAPK1, MARCKS, MBNL3, MDK, MDM2, MICOS10, MIF, MIR622, MLF2, MPC2, MRPL18, MRPL45, MRPL51, MT1F, MT1G, MT2A, MTCH2, MTTP, MXRA8, MYBL2, MYL6, NARS1, NDUFA1, NDUFAB1,
NDUFS2, NEU1, NPM1, NPNT, NSDHL, NTAN1, NUDT4, NUTF2, ODAM, ORM1, PAH, PCLAF, PCMT1, PCNA, PCYT2, PGC, PGD, PGRMC1, PIPOX, PLEKHB1, PLPP3, PMF1, POLR2F, POLR2G, PON2,
POTEE, PPIAL4G, PPP1CA, PRDX3, PSMA7, PSMB1, PSMC1, PSMC6, PSMD14, PSMD7, PTP4A1, RARRES2, RBBP7, RBM47, RCN1, RCN2, RELN, RN7SL1, ROBO1, RPL10, RPL13A, RPL17, RPL21P28, RPL23A, RPL24,
RPL27, RPL31, RPL36A, RPL36AL, RPL39, RPLP0, RPLP1, RPS11, RPS12, RPS14, RPS15A, RPS18, RPS19, RPS20, RPS27, RPS27A, RPS3A, RPS4Y1, RPS5, RPSA, RPSAP19, RTCB, S100A10, SALL1, SC5D,
SCARNA17, SCD, SDHA, SDHAP2, SEC61G, SELENOF, SEM1, SERPINA1, SERPINA3, SERPINA7, SERPIND1, SERPINF1, SERPINF2, SFN, SFT2D1, SLC22A7, SLC25A1, SLC25A13, SLC2A2, SLC30A10, SLC38A5, SLC39A5, SNF8, SNRPE, SOD1,
SORD, SPATS2L, SPINK1, SPP1, SPPL2A, SPTAN1, SQLE, SSBP1, SULF2, TARDBP, TCEA3, TF, TIMP1, TIMP3, TM4SF1, TM7SF3, TMEM14B, TMSB10, TNFRSF19, TRIM28, TSPAN6, TSPAN7, TSPY3, TUBB, TUBB2B,
U2AF1, UBC, UBD, UBL5, UFC1, UGT2B4, UQCRC2, UQCRHL, UXT, VCAN, VIL1, VTN, WHR1, XRCC5, XRCC6, YBX1, YWHAE, ZIM2
